# Clofibrate-500 mg/kg in Corn Oil-Rat-Liver-1d

Organism: Rattus norvegicus
Source: Enrichr library DrugMatrix
Set type: genes differentially expressed in rat or human cells and tissues after a compound
Resource: https://ntp.niehs.nih.gov/drugmatrix/

Up-regulated or higher (290):
Slc3a2 Ppa1 Cdv3l1 Katnbl1 Cyp3a23-3a1 Mrpl15 C13h1orf115 Dus1l Tmt1a Rdh16 Gars1 Rps6 Ndufb8 Rpl6 Cyp2e1 Psmd4 Hprt1 Enpp2 Otc Capn15 Aig1 Timm23 Hspa8 Eef2 Pgam1
Psmd6 G0s2 Rbm8a Mterf4 Pex19 Mgat3 Ndufb10 Cib2 Use1 Bcas2 Atp5f1a Pnpla2 Slc22a7 Nipsnap1 Urah Serpini2 Glod5 Mbl1 Scp2 Echdc2 Grhpr Vps51 Papss1 Sorbs1 Adh1c
Chchd3 Acaa2 Tmem14c RGD1564906 Ndufa3 Orm1 Cct5 Sult1e1 C9 Cmbl Mrpl30 Ccng1 Banf1 Mrps7 Cyp2c6 Samm50 Acsl3 Aifm1 Pgap6 Tacr1 Hspe1 Tmem147 Xylb Mlycd Mrps5
Faap24 Cuta Dcxr Psma6 Pttg1ip Atp5f1d Mcrip2 Micos10 Kynu Eif4ebp1 Fabp1 Srek1ip1 Rrp7a Atp5mc1 Rai14 Gsta2 Pxmp4 Sert1 C1qbp Fmo1 Bckdhb Ccs Sdf4 Slc27a2 Atp5mc3
Vnn1 Tcea3 Psma2 Cisd1 Acaa1b Slc38a4 Txn1 Ran Slc7a12 SULT1C1 Smad5 Xirp1 Acox1 Mrps16 Slc4a4 Vdac2 Alpk3 Ibsp Nme2 Cyp17a1 C8b Pfkfb1 Mrps14 Chpt1 Ndufv2
Btf3 Prdx1 Glyatl2 Acadm Ephx2 LOC120102456 Tusc3 Sars1 Kmt2b Araf Rnps1 Stradb Trappc1 Ldhal1 Ndufb11 Nptxr Rnls Asic3 Eif2s1 Rnf10 Decr1 Gys2 Enc1 Mbd3 Acsl4
Ddx6 Creg1 Spon2 Ca3 Snx5 Timm8a1 Sod1 Esd Macrod1 Cox14 Psmd13 Crot Fcgrt Msrb1 Cyb5a Tprg1l Uqcrc2 Bzw1 Chkb Rarres2 Hadh Acsm2 Fabp7 Cidea Rps3a
Nudt7 Fh Adss2 Cpt2 Plau Park7 Psmb3 Mrpl17 Lage3 Rnf130 Mtarc1 Slc25a20 Cmc1 Tnf Coq7 Psmb2 Naxe Afg3l2 Paics Aldh3a2 Inhbe G6pc1 Eci3 Clu Nit1
Acat1 Mrpl43 Suclg1 Ndufs7 Adi1 Pdk4 Slc25a30 Uox Lrpprc Abcd3 Reep6 Rpl18 Perp Hsd17b2 Tln2 Mgst1 Herpud1 Tubb4b Degs1 Arg1 Ppcs Guk1 Kcna2 Polr2i Cr1l
Atp5pb Psmd2 Mrps12 Dapk1 Atp5f1c Sdhb Nupr1 Dusp2 Pld2 Atp5po Crat Cisd3 Iars1 Cpt1a Hikeshi Acadl Immt Hmga2 Rbm25l1 Cops9 Psmc1 Kti12 Hacl1 Dph3 Grpel1
Ndufa5 Trnt1 Ndufa10l1 Psma4 Cox5a Ghdc Lamtor2 Kcnt1 Tmem205 Upb1 Psmb7 Ndufb7 Timm10b Hadhb Pxmp2 Mrpl41 Mrnip Hsd17b10 Ttc1 Lamtor4 Mas1 Npm1 Olig1 Puf60 Gk
Scn4a Mpnd Furin Cycs Retsat Adtrp Rps20 Anapc2 Apoc1 Tmem176a Cpt1b Ehhadh Psat1 Rab5if Ftcd

Down-regulated or lower (310):
Aadac, Abca8a, Abcb11, Abcc6, Abi1, Acad8, Acadvl, Acly, Acss2, Acta2, Agt, Ahcy, Aif1, Akr1c14, Akr7a3, Alad, Alb, Alcam, Amfr, Ang, Ankrd13c, Aox1, Apcs, Apoa1, Apoa2,
Apoa5, Apoe, Arap1, Arf4, Asgr2, Aspg, Tat, Atp6v0b, Avpr1a, Azgp1, Baat, Babam2, C10h5orf15, C1qa, C1qb, C1qc, C1s, C2, C3, C4bpa, C4bpb, C5l1, Calm2, Canx, Ccdc47,
Ccl6, Cd302, Cd36, Cd74, Cdc50a, Ces1c, Cfi, Chmp5, Clk4, Cmpk1, Col4a1, Comt, Copa, Copz1, Cp, Cpb2, Cpn1, Creld2, Csad, Csrp1, Cth, Ctsc, Ctss, Cxcl12, Cyp1a2,
Cyp2c11, Cyp2c22, Cyp3a18, Cyp4f6, Cyp7a1, Ddhd1, Depp1, Dgat2, Dhtkd1, Dio1, Dnase1l3, Dpyd, Dstn, Dynlt3, Ebp, Ece1, Eef1b2, Emc3, Enpep, Enpp3, F10, F5, Fads1, Fasn, Fcna,
Fetub, Fgb, Fkbp11, Fmo5, Fth1, Gamt, Gbe1, Gc, Gck, Gckr, Gclc, Gdi2, Gjd2, Glul, Gne, Gnpnat1, Gstm1, Gstt3, Hao2, Hhex, Hmgcr, Hmgcs1, Hnrnpk, Hp, Hpn,
HSD3B, Hspa5, Htra1, Iah1, Idi1, Igfbp3, Inpp5d, Insig2, Irf2bpl, Isyna1, Itih3, Itih4, Kdelr1, Kdelr2, Pnp, Klkb1, Lamp1, Lcat, Ldha, Lipc, Lmbrd1, LOC100125365, LOC120101643, LOC685548, Lrp1,
Lypla1, Mal2, Manf, Maob, Map2k5, Mat1a, Mdh2, Me1, Mgat4b, Mogs, Mpc1, Msmo1, Mtarc2, Mtpn, Mvd, Myh9, Napa, Nfe2l2, Nlgn2, Npc2, Nqo1, Nr1h3, Nrep, Nsdhl, Nt5e,
Nudt4, Oaf, Osgin1, P4hb, Pabir1, Pah, Papss2, Pccb, Pck1, Pdia3, Pdia4, Pdia5, Pebp1, Pecr, Pemt, Pgk1, Pgrmc1, Phb2, Phlda3, Pigr, Pkdcc, Plaat3, Plg, Plk2, Pmvk,
Pnrc1, Pc, Polg2, Pon1, Pon2, Popdc2, Ppp1r3c, Ppp2r1b, Prdx4, Prelid1, Prodh1, Prodh2, Prph, Psmb10, Psmb9, Psme1, Psme4, Pts, Rack1, Rbm39, Rbp1, Rcbtb2, Rcl1, Rdh11, RGD1565157,
Rida, Rnase4, Rnaset2, Rpl10, Rpl10a, Rpl12, Rpl23, Rpl29, Rps15, Rps17, Rps19, Rps8, Rpsa, RT1-Da, Sc5d, Scarb1, Sdcbp, Sdf2l1, Sec22b, Secisbp2l, Selenof, Selenop, Selenow, Serf2, Serp1,
Serpina10, Serpina11, Serpina3c, Serpina3m, Serpina3n, Serpind1, Serping1, Sf3b2, Sigmar1, Slc10a1, Slc22a1, Slc37a4, Slc38a3, Slc6a13, Slco1a1, Snrnp25, Son, Sparc, Spc24, Spp2, Srd5a1, Srsf5, Ssx2ip, Stac3, Stmn1,
Sub1, Sult1a1, Sult2a1, Swi5, Tars1, Timm21, Tm4sf4, Tm9sf2, Tmed2, Tmed7, Tmed9, Tmem135, Tmem254, Tmem97, Tmub1, Tram1, Tsc22d1, Tsku, Tspan12, Tst, Tubb5, Txndc15, Tyrobp, Ubl3, Ubqln1,
Ugdh, Ugp2, Ugt2b15, Uso1, Vkorc1, Vmp1, Vps29, Vtn, Wfdc2, Zfp36l1
